Organism: Homo sapiens
Source: Harmonizome dataset LINCS L1000 CMAP Signatures of Differentially Expressed Genes for Small Molecules
Set type: small molecule perturbation
Association: gene-small molecule associations by differential expression of gene following small molecule perturbation
Measurement: gene expression by L1000 assay

Increased expression (366):
1060P11.3, A2M, ABCA1, ABLIM1, ACADVL, ACAT2, ACTR2, ADAMTS1, ADD3, ADH5, ADI1, AGPAT1, AGR2, AGT, AHCYL1, AK4, ALDH1A2, ALDH1A3, ALDH2, ALDH5A1, ALOX5, AMDHD2, AMFR, ANKRD36B, ANOS1,
ANXA1, ANXA3, ANXA4, AP3S1, AQP1, AQP3, ARG2, ARPC1B, ASAP2, ASPH, ASPN, ATP2B1, ATP5F1D, BACE2, BAG1, BANK1, BBLN, BSCL2, BSG, BTN3A3, CADM1, CALD1, CAV2, CAVIN2, CCN1,
CCN2, CCND2, CD200, CD320, CD46, CD47, CD74, CDC42, CDH6, CDK2AP1, CDKN1C, CFI, CHIC2, CILP, CKB, CLEC2B, CLTB, COL10A1, COL11A1, COL1A2, COL3A1, COL5A2, COL6A1, COLEC12, COPZ1,
COTL1, COXFA4L2, CPM, CREB1, CREG1, CRTAP, CSRP2, CTSB, CTSC, CTSO, CTTN, CXADR, CYBRD1, DBN1, DDAH1, DDHD2, DEGS1, DHRS3, DKK3, DLX2, DNPH1, DPYSL3, DRAP1, DUSP1, ECHDC2,
ECM1, EGFL6, EGR1, EIF4G3, EIF5A, EMP1, ENO1, ENPP2, EPB41L3, EPCAM, EPHX1, ERAP1, EREG, F3, FAM149A, FAM171A1, FBN1, FCER1G, FCGR3B, FGF13, FHL1, FMO2, FOLH1, FOLH1B, FOLR1,
FOSB, FOXF1, FST, FXYD1, FXYD5, FZD7, G0S2, GAA, GALNT12, GBP1, GNB5, GNG10, GNG11, GOLGA8A, GOLGA8B, GOLGA8H, GPM6A, GPNMB, GPX1, GPX3, GRIA2, GSN, GSTA4, GSTM3, GSTP1,
GUCY1A1, GUK1, GUSBP3, H2AZ2, HCAR3, HEG1, HERC5, HIP1, HLA-B, HLA-C, HLA-DPA1, HLA-DPB1, HLA-DQA1, HLA-DQB1, HLA-F, HLA-G, HP, HSD17B11, HSD17B4, ID1, ID4, IFI6, IFITM1, IFITM2, IFITM3,
IFRD2, IFT57, IGFBP2, IGFBP7, IGHM, IL13RA2, IL1R1, IL7R, ISG15, ISYNA1, ITGB5, ITM2A, ITM2C, KCNS3, KIAA0485, KLF9, LAGE3, LAMB1, LAMC1, LAMP3, LAPTM4B, LDHB, LEF1, LIMCH1, LRBA,
LYN, LYPLA1, MAGEA12, MAGEA3, MAGEA6, MAN2B1, MAOA, MAP1B, MDFIC, ME1, MEIS2, METRN, MFAP5, MMP1, MMP9, MSLN, MSN, MSX1, MT1F, MXI1, MXRA5, MXRA7, MYLK, NDRG1, NDUFB2,
NELL2, NIBAN1, NME4, NMU, NPDC1, NQO2, NR4A2, NRCAM, NRGN, NT5E, NTS, NUCB1, NUPR1, ODC1, OLFM4, OSBPL10, OSBPL8, OVGP1, P3H2, P4HA1, PBLD, PCK1, PCOLCE2, PCSK6, PDE8B,
PDK4, PDP1, PEBP1, PFKM, PGGHG, PHKA1, PLA2G2A, PLAT, PLLP, PLPP1, PLS3, PLVAP, PNKP, PODXL, POLR2E, POLR2L, PPT1, PRAF2, PRAME, PRKACB, PRKAR2B, PSAT1, PSMB8, PSMB9, PSPH,
PTCH1, PTGS1, PYCR1, QDPR, R3HDM4, RAB2A, RABGAP1L, RAMP1, RASA4, RBP1, REEP5, REG1A, RGCC, RGS1, RGS4, RGS5, RIDA, RNF130, RPS4Y1, RPS6KA1, RRAGD, RSAD2, RUBCNL, SCARB2, SCD5,
SCG5, SCP2, SDC2, SDHAF3, SEL1L3, SELENOP, SEMA3A, SEPTIN6, SERPINB1, SERPINF1, SERPING1, SFRP1, SFRP4, SLC12A7, SLC26A2, SLC34A2, SLC6A8, SORD, SPARC, SPARCL1, SPON1, SSR4, STAT1, STC1, STEAP1,
STOM, STXBP2, SULF1, TBC1D9B, TCF4, TCFL5, TCTA, TFPI2, TGFA, THBS2, THBS4, THY1, TIMP3, TM7SF2, TMEM158, TMEM47, TMOD1, TNFSF10, TPP1, TRIM36, TSPAN12, TSPAN4, TSPAN7, TTC3, TUSC3,
TYROBP, UBE2E3, UCHL1, UNC13B, UQCR11, VAMP7, VEGFB, VIM, WLS, WNT4, WSB1, XAF1, XPNPEP1, ZDHHC11, ZMYM2, ZSCAN18

Decreased expression (276):
ABCF3, ADO, AHNAK2, AKR1B10, AKR1C1, AKR1C2, AKR1C3, APEX1, APPBP2, ARL6IP1, ARMCX6, ASPM, ATAD2, ATMIN, ATP1B1, AURKA, AUTS2, BAG3, BAMBI, BASP1, BCL2A1, BOLA1, BTG1, CA12, CACYBP,
CALML3, CALML5, CANT1, CCNA2, CCNB2, CCNF, CD24, CD58, CD9, CDC123, CDC20, CDC42EP3, CDC42EP4, CDCA4, CDK1, CDK7, CDKN1B, CDKN3, CDS2, CEBPB, CEP57, CEP76, CGRRF1, CHORDC1, CKS2,
CLU, CRNKL1, CRYBG1, CSE1L, CSTA, CSTF1, CXCL14, CYP1B1, DCLK1, DCN, DCPH1, DDIT4, DDX39A, DHRS2, DKK1, DLGAP5, DLK1, DNAJA1, DNAJB1, EAPP, EEF1D, EIF4A3, EIF5, ENC1, EPS8,
FASTKD5, FBL, FBXO28, FCER1A, FLG, FN1, FOXJ3, FOXO3, G3BP1, GARRE1, GATA3, GCH1, GDF15, GEMIN4, GINS1, GINS2, GLOD4, GLS, GPM6B, GPSM2, GREB1, GRWD1, GSPT2, H2AX, HEATR1,
HJURP, HMGB2, HPGD, HSPA1A, HSPA2, HSPA6, HSPA8, HSPH1, ICAM2, IDI1, IER3, IER5, IGF1R, IGFBP4, IGL, IMP3, IPO13, ISG20L2, IVNS1ABP, JCHAIN, JMJD6, KEAP1, KIF14, KLF10, KLHL21,
KLK5, KLK6, KPNA2, KRT10, KRT14, KRT15, KRT17, KRT19, KRT23, KRT5, KRT6B, KYNU, LTBP2, LTF, LXN, MAFF, MAPK6, MARCKS, MAVS, MB, MCAM, MCM10, ME3, MED17, MELK,
METTL18, MGAT2, MKKS, MREG, MRPS2, MRPS30, MTSS1, MYC, NAT1, NEFH, NET1, NFKBIA, NGDN, NOL11, NOP56, NOTCH2, NPY1R, NR2F2, NRIP1, NUP62, NUSAP1, NVL, NXT1, OPN3, OXTR,
PARP2, PATZ1, PCM1, PCNA, PDE4B, PDLIM1, PDPN, PFKP, PHF20, PLIN2, PLK1, PLK2, PLPP3, PNP, POLE2, POP4, PPM1D, PRKCD, PRNP, PRP4K, PSMC6, PTGDS, PTGER2, PTGER4, PTRH2,
PTX3, PUF60, RAE1, RAN, RET, RNF111, RNPS1, RPL36AL, RPP38, RRS1, RYBP, S100A2, S100A7, S100A8, S100P, SCAND1, SCRG1, SERPINB2, SERPINB5, SESN1, SFN, SGK1, SLC19A2, SLC30A1, SLC38A1,
SLC38A2, SMAD7, SMG8, SNRPB, SNRPB2, SORL1, SOX4, SOX9, SPINK1, SPRED2, STIP1, SUV39H1, TACC2, TACSTD2, TBL1XR1, TBP, TBPL1, TFAP2C, TFF1, TIMM9, TIPARP, TLR4, TM4SF1, TM9SF3, TMEM97,
TMX4, TNFRSF10B, TOB1, TOX3, TP63, TPX2, TRIM29, TSKU, TSPYL5, TTK, TUBB2A, TUBB3, TXLNA, TYMS, UBE2C, UBE2I, USP1, USP7, UTP3, VDAC1, XBP1, XIST, YWHAE, ZFP36L2, ZHX2,
ZNF217

Set: BRD-K79090631_CGP-60474_MCF7_24_h_3.33_um
